R121919
Homo sapiens, Enrichr library Proteomics Drug Atlas 2023

Set type: proteins whose abundance changes after treatment with a compound
Resource: https://www.nature.com/articles/s41587-022-01539-0

Up-regulated or higher (144):
- ABHD2 (abhydrolase domain containing 2, acylglycerol lipase)
- ABHD5 (abhydrolase domain containing 5, lysophosphatidic acid acyltransferase)
- ACTBL2 (actin beta like 2)
- ADCY10 (adenylate cyclase 10)
- AEN (apoptosis enhancing nuclease)
- ALAS1 (5'-aminolevulinate synthase 1)
- ANKRD36C (ankyrin repeat domain 36C)
- APOBEC3G (apolipoprotein B mRNA editing enzyme catalytic subunit 3G)
- ARL6IP6 (ARF like GTPase 6 interacting protein 6)
- ASDURF (ASNSD1 upstream open reading frame)
- AUNIP (aurora kinase A and ninein interacting protein)
- BAHCC1 (BAH domain and coiled-coil containing 1)
- BDH2 (3-hydroxybutyrate dehydrogenase 2)
- BOK (BCL2 family apoptosis regulator BOK)
- BORCS5 (BLOC-1 related complex subunit 5)
- BTBD3 (BTB domain containing 3)
- C1QTNF3 (C1q and TNF related 3)
- CABLES2 (Cdk5 and Abl enzyme substrate 2)
- CALB2 (calbindin 2)
- CD58 (CD58 molecule)
- CEP70 (centrosomal protein 70)
- CORO2B (coronin 2B)
- CPLANE1 (ciliogenesis and planar polarity effector complex subunit 1)
- CRIP1 (cysteine rich protein 1)
- CYBA (cytochrome b-245 alpha chain)
- CYP4V2 (cytochrome P450 family 4 subfamily V member 2)
- DHRS3 (dehydrogenase/reductase 3)
- DNAH6 (dynein axonemal heavy chain 6)
- DOP1A (DOP1 leucine zipper like protein A)
- DROSHA (drosha ribonuclease III)
- EIF4EBP2 (eukaryotic translation initiation factor 4E binding protein 2)
- FAM110C (family with sequence similarity 110 member C)
- FANCL (FA complementation group L)
- FBLIM1 (filamin binding LIM protein 1)
- FCHSD2 (FCH and double SH3 domains 2)
- FLNB (filamin B)
- FMNL1 (formin like 1)
- GATA6 (GATA binding protein 6)
- GATC (glutamyl-tRNA amidotransferase subunit C)
- GDF15 (growth differentiation factor 15)
- GLI2 (GLI family zinc finger 2)
- GRID1 (glutamate ionotropic receptor delta type subunit 1)
- HAS3 (hyaluronan synthase 3)
- HERC3 (HECT and RLD domain containing E3 ubiquitin protein ligase 3)
- HOXB9 (homeobox B9)
- HPS1 (HPS1 biogenesis of lysosomal organelles complex 3 subunit 1)
- HSPA1L (heat shock protein family A (Hsp70) member 1 like)
- IFRD1 (interferon related developmental regulator 1)
- IGFBP6 (insulin like growth factor binding protein 6)
- IL13RA1 (interleukin 13 receptor subunit alpha 1)
- INHBA (inhibin subunit beta A)
- INO80D (INO80 complex subunit D)
- IQCE (IQ motif containing E)
- ITGA7 (integrin subunit alpha 7)
- KLHDC10 (kelch domain containing 10)
- KLK7 (kallikrein related peptidase 7)
- KMT2B (lysine methyltransferase 2B)
- KMT2C (lysine methyltransferase 2C)
- LIN37 (lin-37 DREAM MuvB core complex component)
- LRFN1 (leucine rich repeat and fibronectin type III domain containing 1)
- LSM10 (LSM10, U7 small nuclear RNA associated)
- LTBP3 (latent transforming growth factor beta binding protein 3)
- MAP2K5 (mitogen-activated protein kinase kinase 5)
- MAPK14 (mitogen-activated protein kinase 14)
- MFSD6 (major facilitator superfamily domain containing 6)
- MIB2 (MIB E3 ubiquitin protein ligase 2)
- MIDN (midnolin)
- MOB3A (MOB kinase activator 3A)
- MPV17L2 (MPV17 mitochondrial inner membrane protein like 2)
- MSX2 (msh homeobox 2)
- MT1E (metallothionein 1E)
- MT2A (metallothionein 2A)
- MYBPC1 (myosin binding protein C1)
- MYH3 (myosin heavy chain 3)
- MYO7B (myosin VIIB)
- NABP1 (nucleic acid binding protein 1)
- NGFR (nerve growth factor receptor)
- NIBAN1 (niban apoptosis regulator 1)
- NPDC1 (neural proliferation, differentiation and control 1)
- NR1D2 (nuclear receptor subfamily 1 group D member 2)
- NRP1 (neuropilin 1)
- OSBPL7 (oxysterol binding protein like 7)
- PACC1 (proton activated chloride channel 1)
- PDE7A (phosphodiesterase 7A)
- PFKFB1 (6-phosphofructo-2-kinase/fructose-2,6-biphosphatase 1)
- PIP (prolactin induced protein)
- PLEKHA6 (pleckstrin homology domain containing A6)
- PLEKHG6 (pleckstrin homology and RhoGEF domain containing G6)
- PLEKHM1 (pleckstrin homology and RUN domain containing M1)
- PLIN2 (perilipin 2)
- PNPLA2 (patatin like domain 2, triacylglycerol lipase)
- POC1B (POC1 centriolar protein B)
- PRELID1 (PRELI domain containing 1)
- PRELID3B (PRELI domain containing 3B)
- PRKRIP1 (PRKR interacting protein 1)
- PTGES (prostaglandin E synthase)
- PTPRB (protein tyrosine phosphatase receptor type B)
- PTPRD (protein tyrosine phosphatase receptor type D)
- RABAC1 (Rab acceptor 1)
- RARA (retinoic acid receptor alpha)
- RELT (RELT TNF receptor)
- RHBDF1 (rhomboid 5 homolog 1)
- RNASE4 (ribonuclease A family member 4)
- RNASET2 (ribonuclease T2)
- RNF6 (ring finger protein 6)
- RNPEPL1 (arginyl aminopeptidase like 1)
- RUSC2 (RUN and SH3 domain containing 2)
- SCLT1 (sodium channel and clathrin linker 1)
- SERAC1 (serine active site containing 1)
- SIKE1 (suppressor of IKBKE 1)
- SLC25A26 (solute carrier family 25 member 26)
- SLC25A28 (solute carrier family 25 member 28)
- SLC35F6 (solute carrier family 35 member F6)
- SLC43A2 (solute carrier family 43 member 2)
- SMAD3 (SMAD family member 3)
- SNTB1 (syntrophin beta 1)
- SRXN1 (sulfiredoxin 1)
- STOML1 (stomatin like 1)
- TBC1D16 (TBC1 domain family member 16)
- TFAP2C (transcription factor AP-2 gamma)
- TGFB1I1 (transforming growth factor beta 1 induced transcript 1)
- THSD4 (thrombospondin type 1 domain containing 4)
- TIAM2 (TIAM Rac1 associated GEF 2)
- TIGD2 (tigger transposable element derived 2)
- TMEM135 (transmembrane protein 135)
- TNFRSF12A (TNF receptor superfamily member 12A)
- TNFSF9 (TNF superfamily member 9)
- TOX2 (TOX high mobility group box family member 2)
- TRIB3 (tribbles pseudokinase 3)
- TRIM62 (tripartite motif containing 62)
- TSPAN3 (tetraspanin 3)
- TTC9 (tetratricopeptide repeat domain 9)
- TTLL4 (tubulin tyrosine ligase like 4)
- UPP1 (uridine phosphorylase 1)
- VCF1 (VCP nuclear cofactor family member 1)
- VDR (vitamin D receptor)
- VMP1 (vacuole membrane protein 1)
- VWA5B2 (von Willebrand factor A domain containing 5B2)
- WSB1 (WD repeat and SOCS box containing 1)
- WWC3 (WWC family member 3)
- ZBTB4 (zinc finger and BTB domain containing 4)
- ZMAT3 (zinc finger matrin-type 3)
- ZNF280B (zinc finger protein 280B)
- ZNF675 (zinc finger protein 675)

Down-regulated or lower (148):
- ABCC1 (ATP binding cassette subfamily C member 1 (ABCC1 blood group))
- ADPGK (ADP dependent glucokinase)
- ALG12 (ALG12 alpha-1,6-mannosyltransferase)
- ANKLE2 (ankyrin repeat and LEM domain containing 2)
- ATP6V0A1 (ATPase H+ transporting V0 subunit a1)
- B3GALNT2 (beta-1,3-N-acetylgalactosaminyltransferase 2)
- B3GNT3 (UDP-GlcNAc:betaGal beta-1,3-N-acetylglucosaminyltransferase 3)
- BICRAL (BICRA like chromatin remodeling complex associated protein)
- CARHSP1 (calcium regulated heat stable protein 1)
- CASTOR2 (cytosolic arginine sensor for mTORC1 subunit 2)
- CCDC102A (coiled-coil domain containing 102A)
- CD59 (CD59 molecule (CD59 blood group))
- CELSR1 (cadherin EGF LAG seven-pass G-type receptor 1)
- CLASRP (CLK4 associating serine/arginine rich protein)
- COA4 (cytochrome c oxidase assembly factor 4 homolog)
- COA5 (cytochrome c oxidase assembly factor 5)
- COMMD8 (COMM domain containing 8)
- COMTD1 (catechol-O-methyltransferase domain containing 1)
- DGKE (diacylglycerol kinase epsilon)
- DKK1 (dickkopf Wnt signaling pathway inhibitor 1)
- DUSP22 (dual specificity phosphatase 22)
- ELK1 (ETS transcription factor ELK1)
- ERLIN1 (ER lipid raft associated 1)
- ETV3 (ETS variant transcription factor 3)
- F3 (coagulation factor III, tissue factor)
- FAM110A (family with sequence similarity 110 member A)
- FGD1 (FYVE, RhoGEF and PH domain containing 1)
- FGFBP1 (fibroblast growth factor binding protein 1)
- GALNT4 (polypeptide N-acetylgalactosaminyltransferase 4)
- GCH1 (GTP cyclohydrolase 1)
- GGT7 (gamma-glutamyltransferase 7)
- GHDC (GH3 domain containing)
- GINS2 (GINS complex subunit 2)
- GRAMD1A (GRAM domain containing 1A)
- HEMK1 (HemK methyltransferase 1, mitochondrial release factors N(5)-glutamine)
- HLA-E (major histocompatibility complex, class I, E)
- HMGCR (3-hydroxy-3-methylglutaryl-CoA reductase)
- HRAS (HRas proto-oncogene, GTPase)
- HS6ST1 (heparan sulfate 6-O-sulfotransferase 1)
- HSPA13 (heat shock protein family A (Hsp70) member 13)
- HTATIP2 (HIV-1 Tat interactive protein 2)
- IFIT3 (interferon induced protein with tetratricopeptide repeats 3)
- IFITM3 (interferon induced transmembrane protein 3)
- IL17RB (interleukin 17 receptor B)
- INPP5E (inositol polyphosphate-5-phosphatase E)
- ISCA1 (iron-sulfur cluster assembly 1)
- KCTD17 (potassium channel tetramerization domain containing 17)
- KITLG (KIT ligand)
- KLF10 (KLF transcription factor 10)
- KLHL21 (kelch like family member 21)
- KRT222 (keratin 222)
- KRTCAP3 (keratinocyte associated protein 3)
- LAMA2 (laminin subunit alpha 2)
- LIPT1 (lipoyltransferase 1)
- LMBRD1 (LMBR1 domain containing 1)
- LSM11 (LSM11, U7 small nuclear RNA associated)
- LYPLA2 (lysophospholipase 2)
- LYRM1 (LYR motif containing 1)
- MAST3 (microtubule associated serine/threonine kinase 3)
- MDP1 (magnesium dependent phosphatase 1)
- MICB (MHC class I polypeptide-related sequence B)
- MLEC (malectin)
- MMP14 (matrix metallopeptidase 14)
- MRAS (muscle RAS oncogene homolog)
- MSX1 (msh homeobox 1)
- MTFMT (mitochondrial methionyl-tRNA formyltransferase)
- MXRA7 (matrix remodeling associated 7)
- MYZAP (myocardial zonula adherens protein)
- NCEH1 (neutral cholesterol ester hydrolase 1)
- NDFIP1 (Nedd4 family interacting protein 1)
- NDFIP2 (Nedd4 family interacting protein 2)
- NHLRC3 (NHL repeat containing 3)
- NPC1 (NPC intracellular cholesterol transporter 1)
- NSUN3 (NOP2/Sun RNA methyltransferase 3)
- NUP210 (nucleoporin 210)
- PES1 (pescadillo ribosomal biogenesis factor 1)
- PIGL (phosphatidylinositol glycan anchor biosynthesis class L)
- PITX2 (paired like homeodomain 2)
- PLA2G12A (phospholipase A2 group XIIA)
- PLEKHH2 (pleckstrin homology, MyTH4 and FERM domain containing H2)
- PLXNB1 (plexin B1)
- POMGNT2 (protein O-linked mannose N-acetylglucosaminyltransferase 2 (beta 1,4-))
- PON2 (paraoxonase 2)
- PPTC7 (protein phosphatase targeting COQ7)
- PRKCH (protein kinase C eta)
- PRKD3 (protein kinase D3)
- PROS1 (protein S)
- PRSS23 (serine protease 23)
- PRSS8 (serine protease 8)
- PSEN2 (presenilin 2)
- PTDSS2 (phosphatidylserine synthase 2)
- PTMA (prothymosin alpha)
- PWWP3B (PWWP domain containing 3B)
- RAB28 (RAB28, member RAS oncogene family)
- RAB40C (RAB40C, member RAS oncogene family)
- RAET1G (retinoic acid early transcript 1G)
- RASGRP2 (RAS guanyl releasing protein 2)
- RNF145 (ring finger protein 145)
- RTN4R (reticulon 4 receptor)
- RTN4RL2 (reticulon 4 receptor like 2)
- S100A5 (S100 calcium binding protein A5)
- SCARA3 (scavenger receptor class A member 3)
- SDF4 (stromal cell derived factor 4)
- SEMA7A (semaphorin 7A (JohnMiltonHagen blood group))
- SERINC5 (serine incorporator 5)
- SLC10A4 (solute carrier family 10 member 4)
- SLC17A5 (solute carrier family 17 member 5)
- SLC1A3 (solute carrier family 1 member 3)
- SLC27A3 (solute carrier family 27 member 3)
- SLC29A2 (solute carrier family 29 member 2)
- SMPD1 (sphingomyelin phosphodiesterase 1)
- SNX13 (sorting nexin 13)
- SORT1 (sortilin 1)
- SOX4 (SRY-box transcription factor 4)
- SP100 (SP100 nuclear body protein)
- SP4 (Sp4 transcription factor)
- SPOPL (speckle type BTB/POZ protein like)
- STBD1 (starch binding domain 1)
- STIM1 (stromal interaction molecule 1)
- TCEA2 (transcription elongation factor A2)
- TCTN3 (tectonic family member 3)
- TENT5A (terminal nucleotidyltransferase 5A)
- TGFB1 (transforming growth factor beta 1)
- TMEM143 (transmembrane protein 143)
- TMEM175 (transmembrane protein 175)
- TMEM62 (transmembrane protein 62)
- TOMM20 (translocase of outer mitochondrial membrane 20)
- TOR1B (torsin family 1 member B)
- TOR2A (torsin family 2 member A)
- TOR3A (torsin family 3 member A)
- TROAP (trophinin associated protein)
- TTLL7 (tubulin tyrosine ligase like 7)
- TXN2 (thioredoxin 2)
- TYW1 (tRNA-yW synthesizing protein 1 homolog)
- UBE2D3 (ubiquitin conjugating enzyme E2 D3)
- UBE2J2 (ubiquitin conjugating enzyme E2 J2)
- UBXN8 (UBX domain protein 8)
- ULBP3 (UL16 binding protein 3)
- UNC93B1 (unc-93B1 regulator of TLR signaling)
- VSIG10 (V-set and immunoglobulin domain containing 10)
- WBP2 (WW domain binding protein 2)
- WDFY2 (WD repeat and FYVE domain containing 2)
- WLS (Wnt ligand secretion mediator)
- ZDHHC3 (zDHHC palmitoyltransferase 3)
- ZG16B (zymogen granule protein 16B)
- ZNF100 (zinc finger protein 100)
- ZNF776 (zinc finger protein 776)
- ZRANB1 (zinc finger RANBP2-type containing 1)
